# LJP006 HME1 3H-AZD-7762-10

Organism: Homo sapiens
Source: Enrichr library LINCS L1000 Chem Pert
Set type: genes differentially expressed after treatment with a drug or compound
Resource: https://clue.io/

Up-regulated or higher (78):
- TMT1A (thiol methyltransferase 1A)
- CLK4 (CDC like kinase 4)
- ARL6IP1 (ARL6 interacting reticulophagy regulator 1)
- DLGAP5 (DLG associated protein 5)
- STOM (stomatin)
- NNMT (nicotinamide N-methyltransferase)
- PDZD2 (PDZ domain containing 2)
- PRDX2 (peroxiredoxin 2)
- HMMR (hyaluronan mediated motility receptor)
- CCNG2 (cyclin G2)
- PDCD4 (programmed cell death 4)
- TOB1 (transducer of ERBB2, 1)
- SCNN1A (sodium channel epithelial 1 subunit alpha)
- YKT6 (YKT6 vesicular SNARE protein)
- CCNG1 (cyclin G1)
- ARID5B (AT-rich interaction domain 5B)
- GPNMB (glycoprotein nmb)
- PTGIS (prostaglandin I2 synthase)
- NFIL3 (nuclear factor, interleukin 3 regulated)
- ABHD4 (abhydrolase domain containing 4, N-acyl phospholipase B)
- FKBP5 (FKBP prolyl isomerase 5)
- RGS2 (regulator of G protein signaling 2)
- TRIM29 (tripartite motif containing 29)
- C7 (complement C7)
- MOXD1 (monooxygenase DBH like 1)
- HMGCR (3-hydroxy-3-methylglutaryl-CoA reductase)
- KIF20A (kinesin family member 20A)
- FADS2 (fatty acid desaturase 2)
- FBLN1 (fibulin 1)
- NUPR1 (nuclear protein 1, transcriptional regulator)
- ACSL3 (acyl-CoA synthetase long chain family member 3)
- EIF2S3 (eukaryotic translation initiation factor 2 subunit gamma)
- QPRT (quinolinate phosphoribosyltransferase)
- NR2F2 (nuclear receptor subfamily 2 group F member 2)
- HOXA5 (homeobox A5)
- CPE (carboxypeptidase E)
- LRRC17 (leucine rich repeat containing 17)
- CTH (cystathionine gamma-lyase)
- BLVRB (biliverdin reductase B)
- NPR3 (natriuretic peptide receptor 3)
- VCAM1 (vascular cell adhesion molecule 1)
- OSBPL9 (oxysterol binding protein like 9)
- C1R (complement C1r)
- MFAP4 (microfibril associated protein 4)
- HMGB2 (high mobility group box 2)
- PRSS21 (serine protease 21)
- MEIS2 (Meis homeobox 2)
- EFEMP1 (EGF-like fibulin extracellular matrix protein 1)
- IRS2 (insulin receptor substrate 2)
- CTDSPL (CTD small phosphatase like)
- CYP51A1 (cytochrome P450 family 51 subfamily A member 1)
- LY6E (lymphocyte antigen 6 family member E)
- TXNIP (thioredoxin interacting protein)
- DCN (decorin)
- HOXC6 (homeobox C6)
- ADH1B (alcohol dehydrogenase 1B (class I), beta polypeptide)
- TOP2A (DNA topoisomerase II alpha)
- CDKN1B (cyclin dependent kinase inhibitor 1B)
- AURKA (aurora kinase A)
- BRD8 (bromodomain containing 8)
- LEPR (leptin receptor)
- PER1 (period circadian regulator 1)
- H2BC8 (H2B clustered histone 8)
- MGP (matrix Gla protein)
- IGL (immunoglobulin lambda locus)
- LPL (lipoprotein lipase)
- CAMLG (calcium modulating ligand)
- TSC22D3 (TSC22 domain family member 3)
- CNPY3 (canopy FGF signaling regulator 3)
- PLA2G2A (phospholipase A2 group IIA)
- FLRT2 (fibronectin leucine rich transmembrane protein 2)
- CBS (cystathionine beta-synthase)
- PIEZO2 (piezo type mechanosensitive ion channel component 2)
- PSRC1 (proline and serine rich coiled-coil 1)
- GAS1 (growth arrest specific 1)
- NDC80 (NDC80 kinetochore complex component)
- DEPP1 (DEPP autophagy regulator 1)
- LUM (lumican)

Down-regulated or lower (139):
PDGFA, COL6A2, HAS2, CDC25A, STX1A, BMP2, SERPINB1, LIF, MET, DCK, PTHLH, SLC2A3, MAP2K3, GADD45A, PLAUR, DUSP4, EMP1, ITGA5, CDCA4, CCNE2, CHIC2, ARHGEF2, DUSP2, HMOX1, CXCL6,
DUSP5, CHGB, IER3, TNFRSF12A, ABL1, EGR2, MAT2A, SPHK1, DUSP6, THBD, HBEGF, SERTAD2, CCN1, MXRA7, INHBA, F2RL1, HS3ST1, SMAD7, S100A11, SLC20A1, CD83, ADO, ELK3, PRSS2, PTPRE,
SMURF2, HMGA1, G0S2, KCTD5, SDC4, IL1A, CXCL8, COA1, BCL2A1, EREG, CBFB, ADAM19, ATP2A2, AMIGO2, TM4SF1, RNF128, CCND1, ETS1, TGFA, PLAU, RFTN1, SYNJ2, PSD3, CCN2, SPRY4,
NRIP1, AREG, EGR3, RBMS1, TNC, IL1RN, MAFF, CXCL1, SPRY2, AUTS2, AKAP12, PPIF, TFPI2, JUN, TRIB2, COL9A3, ETV5, ADRB2, SOX4, UGDH, EHD1, WNT5A, ICAM1, PHLDA1, MREG,
PRSS3, CD69, SERPINB2, UPP1, PFKFB3, IL6, GNAS, SATB2, CCL4, LAMB3, PTGS2, IL1B, HMGA2, SCG5, SMAGP, WSB2, MALL, EFHD2, IER2, EPHA2, VEGFA, CD44, FOSL1, STC1, ALCAM,
ACTN1, MME, ARPC1B, PHLDA2, B4GALT5, PNP, LAMC2, ASPH, PIM1, NT5E, F3, LPXN, RBP4, MYC
